Organism: Homo sapiens
Source: Enrichr library Sciplex Drug Perturbation Signatures 2025
Set type: genes differentially expressed after treatment with a drug or compound
Resource: https://jaspar.elixir.no/

Up-regulated or higher (497):
ABCC4, ABHD17B, ABHD2, ABHD3, ABHD5, ABL1, ABTB2, ACADM, ACBD6, ACER3, ACVR1, ACYP2, ADNP, AFF1, AKT2, ANKRD17, ANKRD27, ANO10, APBA2, ARHGAP11B, ARHGAP24, ARID4B, ARRB1, ASAP1, ASCC3,
ASF1B, ATAD2, ATAD2B, ATF7IP, ATF7IP2, ATG7, ATL2, ATM, ATP11B, ATP1B3, ATP2B1, ATP6V0E1, BABAM2, BACE2, BAZ1B, BAZ2B, BCAS3, BCR, BICD1, BICRAL, BID, BMP2K, BMPR1A, BRD10, BRIP1,
BSG, BUB1B, CA8, CALN1, CAMKMT, CAPN7, CBFA2T2, CBR4, CCDC125, CCDC14, CCT8, CDC25C, CDC42SE2, CDK17, CDKAL1, CDYL, CELF1, CEP162, CEP57L1, CEP76, CEP85, CHCHD3, CHPT1, CHST11, CLASP1,
CLOCK, CMBL, CMSS1, CNKSR3, COL26A1, COMMD1, COMMD10, COX4I1, CPEB4, CPPED1, CR1L, CREB3L2, CRPPA, CSNK2A2, CTTN, CUL1, CUL3, CUX1, CYRIB, CYTH1, CYTH3, DAAM1, DCAF6, DCUN1D1, DECR1,
DENND4C, DGKH, DGLUCY, DHX30, DIAPH3, DIP2A, DLG1, DMD, DMXL1, DNAH14, DNAJA1, DNAJC1, DNAJC6, DNMT1, DOCK9, DTNBP1, DYRK1A, E2F3, EEIG2, EIF2AK1, ELAPOR2, ELF2, ELL2, ELOVL6, ENPP3,
EPB41, EPC1, EPS15, ERBIN, ERC1, EXO1, EXOC4, EXPH5, EXT2, FAM117A, FAM178B, FAM222B, FBXL17, FBXL20, FBXO11, FBXW7, FCHSD2, FGD6, FGF13, FHIT, FNIP2, FRRS1, FRYL, FUBP1, FUS,
FYN, GAB3, GABRG3, GALNT2, GAPVD1, GDAP2, GDNF, GLO1, GMCL1, GMDS, GMPR, GNGT1, GOLM2, GPR158, GPSM2, GRB10, GRIN2D, GYPE, H2AC6, H2BC8, HACD3, HADHB, HAUS2, HBA2, HBE1,
HBG1, HBG2, HBS1L, HECTD4, HERC1, HERC2, HIP1, HIRA, HMMR, HNRNPLL, HNRNPU, HPRT1, HS2ST1, HUWE1, IGF2R, IMMP2L, INPP5F, INTS6L, IPO7, IPO9, IQGAP2, ITIH5, ITSN2, KANSL1, KATNBL1,
KAZN, KCNMA1, KCNQ5, KCTD13, KDM6A, KEL, KIAA0232, KIAA0513, KIF15, KLHL20, KLHL22, KRI1, LATS1, LCLAT1, LIN28B, LIN54, LMBR1, LMTK2, LTBP1, LYN, LYRM4, MACROD1, MANBA, MAP2K5, MAPK1,
MAPK8, MAU2, MBD4, MBOAT2, MBTD1, MEF2A, MELK, METTL21A, MFSD2B, MIA3, MICALL2, MIGA1, MLLT10, MOB1B, MORF4L1, MPG, MRPL13, MTBP, MTMR9, MYH10, MYO16, MYO18A, MYO1D, MYO3B, MYO9A,
NAV1, NCOA1, NCOR2, NDUFAF6, NEBL, NEDD4, NEDD4L, NEMF, NFATC2, NFIA, NFX1, NMNAT3, NOSTRIN, NPL, NPTN, NR2C1, NSD2, NSMAF, NSMCE2, NUFIP2, NUP153, NUP155, NUP214, NUP43, NUSAP1,
OSBPL6, OTUD4, PABPC1, PAN3, PAPSS1, PCDH9, PCM1, PCNA, PDCL2, PHF12, PHIP, PHLPP1, PIGL, PIGU, PIK3C2A, PIK3CA, PIK3R1, PITRM1, PKN1, PKP4, PLEKHA2, PLEKHB2, PMEPA1, POC5, POLN,
POLR3A, PPFIA1, PPM1E, PPM1F, PPM1G, PPM1H, PPP1R9B, PPP2R2A, PPP2R2D, PPP3CB, PRIM2, PRKAR2B, PRKCA, PRMT3, PSMA1, PSMB7, PSMD1, PSME3IP1, PSPC1, PTH2R, PTK2, PTPN4, PTPRJ, PUS1, PUS7,
R3HCC1L, R3HDM2, RAB10, RAB27B, RAB3GAP1, RAB6A, RABGAP1L, RAD17, RANBP10, RAPGEF2, RARS1, RBBP7, RBM10, RBM26, RBM28, RBM6, RCOR3, RELCH, RELN, RERE, REV1, REV3L, RFWD3, RGS20, RHCE,
RHD, RIPOR3, RMDN3, RNASE3, RNF111, RNF115, RNF138, RNF217, RNF38, ROCK2, RORA, RPL13A, RPL15, RPL30, RPLP0, RPS10, RPS11, RPS27, RPS3, RPS4X, RPS5, RPS6KA3, RPS6KC1, RUNX1, RYBP,
SACK1A, SACK1D, SAMD8, SATB2, SCAND3, SCLT1, SDCCAG8, SENP6, SEPTIN6, SERP1, SERPINA2, SERTAD2, SESN1, SESN3, SHPRH, SIK3, SIMC1, SLC13A3, SLC22A23, SLC25A12, SLC25A21, SLC25A37, SLC39A11, SLC6A4, SLC71A2,
SLTM, SMCHD1, SMURF1, SMYD4, SNAP29, SNRNP200, SNW1, SOS2, SP4, SPATS2, SPIDR, SPTA1, SREBF2, SRPK1, SSB, SSBP3, ST3GAL2, ST7L, ST8SIA6, STAT3, STAU1, STK38, STON2, STRN3, STT3B,
STX8, SUMF1, TANGO2, TAX1BP1, TBCK, TBK1, TBL1X, TCF12, TCF20, TCF7L2, TEAD1, TENM1, TESC, TEX15, TFDP2, TFR2, TMEM131L, TMEM164, TMEM245, TMEM41A, TMOD3, TNRC6B, TOP6BL, TPGS2, TRIM24,
TRIM33, TRPM7, TSLIG1, TSPAN5, TTI1, TXNDC16, TYW1, TYW1B, UBAP1, UBAP2, UBE2D2, UBE2H, UBE2K, UBE3A, UBR3, UBXN7, UFD1, UHMK1, URB1, URI1, USP15, USP49, USP8, UVRAG, VKORC1L1,
VPS13B, VPS41, VPS53, VTI1A, VWA8, VWDE, WDFY3, WDR44, WDR70, WIPF3, WWP1, XPO6, ZCCHC7, ZDHHC14, ZEB2, ZFC3H1, ZNF207, ZNF280C, ZNF37A, ZNF609, ZNF623, ZNRF1

Down-regulated or lower (500):
AAK1, AARS1, ABCB8, ABCC1, ACAP2, ACSS2, ACTN1, ACTN4, ADGRB3, ADGRV1, AGO1, AGO3, AHNAK, AIG1, AKIRIN1, ALDH1A2, ALG8, ANKRD11, ANKRD12, ANKRD28, ANTXR2, ANXA2, ANXA7, AP3B1, ARFGEF1,
ARHGAP25, ARHGEF12, ARID2, ARL15, ARPC2, ASCC1, ASPM, ATAD5, ATF6, ATP13A3, ATP2A2, ATP6V0A1, BAIAP2L1, BBX, BCAT1, BCOR, BLTP3A, BNIP3L, BRAF, CADM2, CAPRIN1, CARD11, CARS1, CASS4, CBL,
CBX3, CCAR1, CCDC57, CCNT1, CCSER2, CCT2, CCT6A, CDC123, CDC42BPA, CDCP1, CDK12, CDK13, CDR2, CENPC, CEP85L, CFAP161, CFDP1, CFH, CHCHD10, CHCHD2, CHD3, CHD4, CHD9, CHML, CKAP5,
CLINT1, CLIP2, CNN2, CNTNAP2, COG4, COG5, COMT, CRADD, CREBBP, CRKL, CSNK1G1, CSTF3, CTSC, CYB561, D2HGDH, DAND5, DCHS2, DCUN1D4, DDX39B, DDX52, DEK, DENND1A, DENND5A, DGCR2, DIAPH1,
DIP2B, DLGAP3, DNAJC11, DNM1, DNM2, DOCK11, DOCK8, DSTYK, DYNC1H1, EBPL, ECPAS, EEFSEC, EGLN1, EHD2, EIF2S3, EIF3A, EIF4G1, EIF4G2, EIF4G3, EIF4H, EMC1, ENOSF1, ENSA, ERI1, ESRRB,
ESYT1, ESYT2, ETV6, EVL, EXOC6, F2RL3, FAM13A, FANCA, FASN, FBXL13, FBXO42, FCHO1, FDPS, FLNA, FLNB, FNBP1, FNBP4, FNDC3B, FPGS, FXYD5, GABRE, GAN, GANAB, GAPDH, GART,
GATA2, GATAD2B, GBE1, GCLM, GDA, GFPT1, GIGYF2, GLUL, GNAQ, GNB1, GNPDA1, GOLGA2, GOLGA4, GON4L, GPBP1, GPC5, GTF2I, GTF2IRD1, H3-3B, HMGCS1, HNRNPA3, HNRNPD, HNRNPF, HPCAL1, HSP90AA1,
HSP90AB1, HSP90B1, HSPA5, HSPA8, HSPA9, HSPD1, HSPG2, ICAM1, IDI1, IFNGR2, IGF2BP1, ILRUN, INO80, INPP5B, INSIG1, INTS1, IQCB1, IQGAP1, ITGAV, JADE1, JARID2, JUN, KDM4B, KIAA0319L, KIAA0586,
KIF13A, KIF2A, KIF2C, KIF5B, KLHDC10, KMT2A, KPNB1, KRIT1, KRT8, LARP1, LDHA, LDLR, LEPROT, LMNB1, LOC112694756, LONP1, LRIF1, LRRC8B, LUC7L3, LUZP1, MACF1, MAGT1, MAML2, MAN1A1, MAN1A2,
MAP1B, MAPK14, MAPK6, MAPKAP1, MARCHF7, MARF1, MAST3, MAZ, MBD5, MBNL1, MCAM, MCM5, MCPH1, MEF2C, METAP1, METTL16, MKI67, MKNK2, MLXIP, MORF4L2, MPZL1, MRPS27, MSI2, MTCL2, MTFR1,
MYDGF, MYH9, MZF1, N4BP2L2, NAA50, NAP1L1, NBAS, NCAM2, NDC1, NDUFS1, NEMP1, NFATC2IP, NFATC3, NIBAN2, NMU, NPEPPS, NPR2, NQO2, NRDC, NRF1, NSRP1, NSUN6, NUCKS1, NUP210, NUP98,
OPA3, OSBPL8, OSBPL9, OTUD7B, P2RX1, P4HA1, P4HB, PARD3B, PARD6B, PBRM1, PCDHB16, PCED1B, PDE4D, PDIA3, PDPR, PDS5A, PDSS2, PDXDC1, PEX14, PFDN1, PHACTR4, PHC3, PHF19, PHTF1, PIK3CB,
PIKFYVE, PIP5K1C, PLCD1, PLCL1, PLEKHA5, PLOD1, PNISR, POLR1A, POTEF, POU6F2, PPA2, PPARD, PPIB, PPIG, PPP6C, PPP6R2, PRKAR2A, PRKCB, PRKCI, PRKCSH, PRPSAP2, PRRC2A, PRRC2C, PSMA3, PSME4,
PTBP3, PTP4A2, PTP4A3, PTPN7, PTPRA, PTPRB, PUM3, PXDN, RAB11FIP1, RABL6, RANBP9, RBBP4, RBM12B, RBM15, RBM39, RBM4, RC3H1, RCC1L, RCOR1, RCSD1, RFX3, RHAG, RHBDD2, RHEB, RICTOR,
RLF, RNF149, RNF213, RNFT2, RPL23A, RPL27A, RPL29, RPL37, RPL38, RPLP2, RPS16, RPS8, RRBP1, RSL24D1, RTN4, RUSC2, SAMSN1, SAV1, SBF2, SBNO1, SCAI, SCARB1, SCFD2, SCN9A, SEC13,
SEC31A, SEC61A1, SEL1L3, SERPINB9, SET, SETD2, SETX, SH2B3, SH3GL1, SIPA1L1, SLA2, SLC20A1, SLC25A1, SLC25A2, SLC2A3, SLC33A1, SLC38A1, SLC38A2, SLC6A6, SLC7A11, SLC7A5, SMAP2, SMARCA4, SMC3, SMC5,
SMIM44, SMYD3, SND1, SNRNP70, SNRPB, SNX25, SNX9, SON, SPATS2L, SPRED2, SPTBN1, SQLE, SRRM1, SRRM2, SSR3, SSX1, ST6GAL1, STAT5A, STAT5B, STXBP4, STXBP5, SUPT6H, SUZ12, SYTL2, SZRD1,
TAC4, TAF15, TANK, TAOK3, TASP1, TCF25, TENT2, TFRC, TGFB1, TGOLN2, THSD4, TIAM2, TLK1, TMEM116, TMEM41B, TNIK, TNRC6A, TOP2A, TOX4, TPR, TPST2, TRAPPC12, TRIM11, TRIM56, TRMT13,
TTC13, TTC28, TUBB, TUT7, TXNRD2, UBAC2, UBE2L3, UBE2Z, UBE4B, UBR2, UCHL5, UNKL, UQCRH, USF3, USP33, USP34, USP4, VASP, VCL, VCP, VEGFB, VHL, VIM, VMP1, VPS13A,
WARS1, WASF2, WDR26, WDR7, WSB1, WWOX, XRCC4, YARS1, YES1, YIPF6, YME1L1, ZBTB11, ZBTB5, ZBTB7A, ZC3H4, ZC3HAV1, ZFPM2, ZHX3, ZNF106, ZNF175, ZNF276, ZNF782, ZNF804A, ZNF83, ZNHIT6

Set: K562 MLN8054 1ΜM 24H
